# Omega-3 Oxylipins Soybean Oil-Induced GSE79408 1

Organism: Mus musculus
Source: Enrichr library RNAseq Automatic GEO Signatures Mouse
Set type: genes differentially expressed between conditions of a GEO RNA-seq study

Up-regulated or higher (250):
Lrrc18, Foxp2, Pex26, Ak4, Asap3, Plekha6, Qpct, Abca8a, Pitpnm2, Cry2, Rpl15-ps2, Capn11, St6gal1, Plxna3, Myo18a, Rhbdd2, Rcan2, Cd276, Cfap20dc, Usp2, Inmt, Osbpl3, Cox6b2, Fzd6, Sall4,
Rps7, Pknox2, Slc27a1, Cyp4f16, Dapk2, Rundc3b, Nol3, Ptgfrn, Ly75, Osbpl7, Gspt2, Sh3bgr, Kcnk10, Ppl, Cdkl1, Mllt6, Impa2, Klhdc7a, Cables1, Itpka, Lpar3, Ciart, Acvr1b, Vill, Kank2,
Golm2, Azin2, Pcsk4, Tbc1d30, Nfe2l3, Cys1, Rph3al, Maff, Tmem266, Arsa, Pck2, Scn4b, Actn1, Sipa1l2, Neurl1a, Decr1, Evc, Tcf3, Lhx6, Sertad1, Il1rn, Rogdi, Rnls, Arrb2, Elapor1,
Tlr5, Sh3bp4, Sox12, Dtna, Scn8a, Vnn1, Eef2k, Wee1, Ilf3, Lrp3, Akr1b1, Src, Bbs1, Slc22a5, Evc2, Ttc39a, Rnf152, Idua, Lrrc45, Cyp17a1, Gm8210, Lnx1, Ikzf2, Smo, Smox, Dtnb,
Gm6644, Ccne1, Ankrd13b, Sun1, Col6a5, Sh2d4a, Samd1, Sort1, Rab40b, Erln, Eci2, Gm15459, Calhm6, Scmh1, Zbtb4, C030005K15Rik, Acot6, Nfx1, P4ha2, Porcn, Lefty1, Grem2, Med11, Dbp, Acvr2b,
Prss8, Tctn1, Wnk4, Tbc1d16, Ptges, Rpl15-ps6, Reep5, Ctif, Csrnp1, Dynlt1b, Dnajc12, Gm6123, Ffar4, Nceh1, Abcb1a, Hap1, Scn1b, Dclk3, Gm13841, Igsf8, Cadm4, Il3ra, Sptb, Pcna-ps2, Cpt1b,
Ngef, Meis1, Efna5, Cyfip2, Nt5c3b, Ephb6, Serpina7, Eid1, Emp2, Galns, Slc41a3, Tor4a, Clmn, Golm1, Nxn, Cystm1, Tcf24, Lix1l, Rnf170-ps, Pygo1, Tctn3, Tmem164, Zfp526, Stimate, Ubxn11,
Ptgr1, Fgfr2, Unc79, Mvb12b, Fgd1, Abcc4, Cyp2b9, Csrp1, Dusp7, Nebl, Lima1, Eif4e3, Prkca, Plekhg5, Tma7-ps, Zfp30, Plaat3, Rpl21, Mt1, Gna12, Limk2, Slc37a1, Tef, Fgfr1, Dnaaf9,
Adamts7, Sdk1, Blnk, Ddo, Bhlhb9, Tmem98, Wnt5a, Tmem237, Osbp2, Grm8, Rhbdf1, Nat8f4, Ulk3, Cyp4x1, Setd7, Bhlhe41, Tmem131l, Mthfd1l, Dmpk, Gmnn, Ptp4a3, Rassf3, D630045J12Rik, Fam117a, Tgfbr2,
Pcp4l1, Letmd1, Slc44a3, Mindy4, Tspan3, Npdc1, Anks6, Zfp710, Numbl, Arhgef40, Nim1k, Gmds, Inppl1, Smim1, Rnf19b, Cxcl14, Sccpdh, Gpr146, Prtg, Rab3d, Pcbp4, Ifngr2, Nr1d2, Aifm2

Down-regulated or lower (249):
2010003K11Rik, Abcb10, Abcd4, Abcg2, Abhd3, Abtb2, Acbd4, Acly, Acsm2, Adam23, Adamdec1, Adh4, Adra1b, Adtrp, Afp, Ahctf1, Ahcy, Akr1c14, Alas2, Alyref2, Ankrd13c, Ankrd33b, Apoa4, Apoc2, Apoc3,
Ar, Arhgap26, Arl4a, Aspdh, Atosa, B4galnt3, Baat, Banp, BC025446, BC089597, Bcl7c, Bmal1, C6, C8g, Ca8, Camk1d, Caprin1, Ccdc162, Ccl28, Ccl9, Ccnf, Cda, Cdhr5, Ceacam1, Celsr1,
Ces2e, Chac2, Chka, Chrm3, Cideb, Cldn1, Cldn2, Clstn3, Col5a2, Col5a3, Crygn, Cutal, Cyp2a12, Cyp2c23, Cyp2c37, Cyp2c50, Cyp2c53-ps, Cyp2c54, Cyp2c70, Cyp2d26, Cyp2d40, Cyp2r1, Cyp51, Ddit4, Ddx27,
Degs1l, Dennd2b, Dhfr, Dhrs9, Dpy19l3, Dqx1, E030018B13Rik, Eif1a, Eif3j1, Elovl3, Entpd8, Epha2, Erg28, Extl1, F2r, F9, Fam25a, Fdps, Fermt2, Fmn1, Foxo3, Frmd4b, Fyb2, Gabrb3, Gale,
Gas2, Gfer, Ghr, Gimd1, Glyctk, Gm10163, Gm10240, Gm13370, Gm28438, Gm34583, Gm3571, Gm6104, Gna14, Gpr155, Gpsm2, Gpx6, Grid1, Grk5, Gucd1, H1f2, Hecw2, Hexb, Hmgcs1, Hsd17b12, Hsd17b7,
Idi1, Ighg2c, Insig2, Iyd, Kdm6a, Kmo, Kyat3, Lactb2, Lamb3, Lect2, Leo1, Lmod3, Lnx2, Lrit1, Lrit2, Lrrc3, Lrtm1, Lss, Lypla1, Mcfd2, Mindy2, Mkks, Mkrn2os, Mmab, Mpv17l,
Mreg, Msmo1, Mthfr, Mtmr4, Mtnr1a, Mup12, Mup17, Mup5, Myh10, Mylk, Myo1b, Nat8f5, Ncoa4, Ncoa5, Neb, Net1, Nfasc, Nfil3, Nid2, Nlrp12, Tec, Nrbf2, Nsun7, Nucks1, Nxpe2,
Odad3, Paox, Pcyt2, Pdzk1, Perp, Pgm3, Pitx3, Plbd1, Plk2, Pnpla7, Pnrc1, Pop1, Ppp1r1b, Ppp1r3b, Ppp1r3c, Prex1, Prg4, Prob1, Pstpip2, Ptk2b, Ptk6, Pxdc1, Rarres1, Rdh11, Rdh5,
Rnf125, Rora, S100a10, Saa1, Scara5, Scnn1a, Sdr9c7, Serpine2, Shb, Slc10a5, Slc17a3, Slc23a1, Slc25a15, Mup1, Slc30a10, Slc3a1, Slc45a3, Slc47a1, Slc60a2-ps2, Slc60a2a, Slco2b1, Acat2, Spata24, Spata6l, Sqle,
Srgap3, Srms, Steap2, Stxbp6, Sult1a1, Sult1b1, Tars1, Tmem19, Tmem254, Tmem41b, Tmem97, Tpmt, Tra2b, Treh, Tsc22d3, Tubb2a, Ugt3a1, Ugt3a2, Vps37b, Vwa3b, Wfdc21, Wnt5b, Ypel2, Zfand4

Study: GSE79408
